Organism: Homo sapiens
Source: Harmonizome dataset CMAP Signatures of Differentially Expressed Genes for Small Molecules
Set type: small molecule perturbation
Association: gene-small molecule associations by differential expression of gene following small molecule perturbation
Measurement: gene expression by microarray

Increased expression (99):
ACADSB, ACOT11, AK1, AKAP8L, ALDOB, ARID1A, ATM, AVL9, BCL2L2, BLTP1, BMP2K, CACFD1, CALML3, CCNT2, CD4, CDC25C, CEP152, CHKB, CHM, DNM1, DTNA, ELSPBP1, EML3, EPOR, ERG28,
FBXW7, FGFR2, FKBP8, FOSL2, FYB1, GABRA2, GNB1L, HLA-DPA1, HLA-G, HSPB6, IDI2-AS1, IGFBP3, IGFBP5, IGSF1, IL23A, IL6ST, IRF6, JRK, KANSL1L, LRP2, LRRC41, MALT1, MAP2K5, MAP3K20, MATK,
MBNL2, MGAT2, MLLT10, MOBP, MYCL, NDE1, NFKBIB, NXPH4, OSMR, PGP, PHLDB1, PRDX2, PRKAR1B, PTHLH, PTK6, RANBP3, RGS3, RNASE2, RNASEL, RNF6, RPL13P5, SCN1B, SEMA6D, SGCD, SGSM2,
SLC8B1, SNAPC3, SNW1, SOX4, SPTBN1, ST6GAL1, STRA6, TBX6, TCTA, TGM2, TLR2, TMEM63A, TOP3A, TOP6BL, TRD, UBE2D2, USF2, WIPI1, ZFPL1, ZNF117, ZNF277, ZNF350, ZNF444, ZNF813

Decreased expression (99):
- ACVR2B (activin A receptor type 2B)
- ANKRD28 (ankyrin repeat domain 28)
- APPL2 (adaptor protein, phosphotyrosine interacting with PH domain and leucine zipper 2)
- ARHGAP10 (Rho GTPase activating protein 10)
- ATG4A (autophagy related 4A cysteine peptidase)
- ATG7 (autophagy related 7)
- AXIN1 (axin 1)
- B4GALNT1 (beta-1,4-N-acetyl-galactosaminyltransferase 1)
- BTF3P11 (basic transcription factor 3 pseudogene 11)
- CASZ1 (castor zinc finger 1)
- CCDC25 (coiled-coil domain containing 25)
- CLASP1 (cytoplasmic linker associated protein 1)
- CLUHP3 (CLUH pseudogene 3)
- CPPED1 (calcineurin like phosphoesterase domain containing 1)
- CTSV (cathepsin V)
- DAPP1 (dual adaptor of phosphotyrosine and 3-phosphoinositides 1)
- DDX54 (DEAD-box helicase 54)
- DNA2 (DNA replication helicase/nuclease 2)
- DYRK4 (dual specificity tyrosine phosphorylation regulated kinase 4)
- FAM193B (family with sequence similarity 193 member B)
- FCHO1 (FCH and mu domain containing endocytic adaptor 1)
- FKBP10 (FKBP prolyl isomerase 10)
- FPGS (folylpolyglutamate synthase)
- FSD1 (fibronectin type III and SPRY domain containing 1)
- FUT1 (fucosyltransferase 1 (H blood group))
- FXR2 (FMR1 autosomal homolog 2)
- GIT1 (GIT ArfGAP 1)
- GMEB1 (glucocorticoid modulatory element binding protein 1)
- GPHN (gephyrin)
- GPR87 (G protein-coupled receptor 87)
- HMGB3 (high mobility group box 3)
- IFT81 (intraflagellar transport 81)
- IL17RA (interleukin 17 receptor A)
- KCTD20 (potassium channel tetramerization domain containing 20)
- KIAA0753 (KIAA0753)
- KIAA0894
- KLHL26 (kelch like family member 26)
- KRT13 (keratin 13)
- LGALS3BP (galectin 3 binding protein)
- LOC730101 (uncharacterized LOC730101)
- LRP5 (LDL receptor related protein 5)
- LRP5L (LDL receptor related protein 5 like (pseudogene))
- MAFG (MAF bZIP transcription factor G)
- MAGEF1 (MAGE family member F1)
- METTL25B (methyltransferase like 25B)
- MRPL44 (mitochondrial ribosomal protein L44)
- MXD3 (MAX dimerization protein 3)
- MYNN (myoneurin)
- NUDT13 (nudix hydrolase 13)
- OLFML3 (olfactomedin like 3)
- OXSR1 (oxidative stress responsive kinase 1)
- PARG (poly(ADP-ribose) glycohydrolase)
- PDSS2 (decaprenyl diphosphate synthase subunit 2)
- PHF21A (PHD finger protein 21A)
- PHKB (phosphorylase kinase regulatory subunit beta)
- PKD2 (polycystin 2, transient receptor potential cation channel)
- PLCXD1 (phosphatidylinositol specific phospholipase C X domain containing 1)
- PMP22 (peripheral myelin protein 22)
- PODXL (podocalyxin like)
- POR (cytochrome p450 oxidoreductase)
- PPAN (peter pan homolog)
- PRR14L (proline rich 14 like)
- PTDSS2 (phosphatidylserine synthase 2)
- PTGES2 (prostaglandin E synthase 2)
- PTPRU (protein tyrosine phosphatase receptor type U)
- QSOX1 (quiescin sulfhydryl oxidase 1)
- QTRT1 (queuine tRNA-ribosyltransferase catalytic subunit 1)
- RAB3IL1 (RAB3A interacting protein like 1)
- RGS17 (regulator of G protein signaling 17)
- RHPN1-AS1 (RHPN1 antisense RNA 1)
- RPS6KA4 (ribosomal protein S6 kinase A4)
- RSPH14 (radial spoke head 14 homolog)
- SEMA4D (semaphorin 4D)
- SKA1 (spindle and kinetochore associated complex subunit 1)
- SLC16A6 (solute carrier family 16 member 6)
- SLC29A3 (solute carrier family 29 member 3)
- SLC38A12 (solute carrier family 38 member 12)
- SLC46A3 (solute carrier family 46 member 3)
- SMPDL3B (sphingomyelin phosphodiesterase acid like 3B)
- STBD1 (starch binding domain 1)
- STEAP3 (STEAP3 metalloreductase)
- STEEP1 (STING1 ER exit protein 1)
- SUZ12P1 (SUZ12 pseudogene 1)
- TDRD1 (tudor domain containing 1)
- TEAD3 (TEA domain transcription factor 3)
- THAP1 (THAP domain containing 1)
- TMEM115 (transmembrane protein 115)
- TMEM184C (transmembrane protein 184C)
- TRIM25 (tripartite motif containing 25)
- TSPAN15 (tetraspanin 15)
- YJU2B (YJU2 splicing factor homolog B)
- ZNF276 (zinc finger protein 276)
- ZNF280D (zinc finger protein 280D)
- ZNF552 (zinc finger protein 552)
- ZNF668 (zinc finger protein 668)
- ZNF8 (zinc finger protein 8)
- ZNF816 (zinc finger protein 816)
- ZSCAN5A (zinc finger and SCAN domain containing 5A)
- ZXDC (ZXD family zinc finger C)

Set: thiethylperazine-6232
